Organism: Homo sapiens
Source: Enrichr library Drug Perturbations from GEO
Set type: genes differentially expressed after treatment with a drug or compound
Resource: http://www.ncbi.nlm.nih.gov/geo/

Up-regulated or higher (357):
PPP1R15A, LIAS, FAM53C, ZNF200, FOSL2, TRAF1, ZSCAN21, AUNIP, CKAP2L, ZNF23, PRELID3A, RCL1, ZBTB21, NFKBIA, CEBPG, CEBPB, SMAGP, ZFAND2A, CDKN2AIP, BRF2, SUPV3L1, MCM10, FAM241B, CHAC1, POLR3F,
SINHCAF, YJU2B, CDC25A, RHEBL1, DDX55, TMEM167B, SAT1, RFWD3, KMT5A, PKD1P1, SLC25A21-AS1, SLC3A2, UPP1, CCT6A3P, PDP1, DDB2, TXNIP, SNHG17, FANCG, TNFRSF9, ZNF473, ARIH2OS, DLGAP1-AS2, IRF1, SNHG1,
DDIT3, FAM13B, DBNDD2, SNHG32, ERRFI1, ATF3, MTHFD2, PKMYT1, PSMC3IP, ZFP36L2, NEMP1, COA7, BIRC2, ZCCHC8, ADPRM, PSAT1, ESCO2, ZNF34, GTPBP2, PRIM1, SLC43A3, WDHD1, PRAG1, IRF7, ZBED3,
AEN, DPF2, C4orf46, HBEGF, ARL13B, BIRC3, CXCL2, ZNF266, ASNSD1, IRS2, RAB9A, AVPI1, DUSP12, CCNE2, PALB2, POLE2, CLDN1, SESN2, NFKBIB, HSPBAP1, TSTD2, GPT2, NPIPB5, MATN1-AS1, ZBTB2,
GRPEL2, FBXO5, MAFK, KLF10, JUN, CXCL8, ZNF195, PCGF6, ZBTB48, LOC374443, ZNF367, RCAN1, ANKRD1, BRCA1, ZNF227, DHX33, FOSL1, RAB24, RELB, RNF41, TIFA, TOE1, CDT1, RRM2, PHLDA1,
ZNF136, EZH2, THUMPD2, SERPINB2, PTX3, NEURL3, SNHG15, ISL2, FOXC2, MAFF, RASSF1, IER2, TRAPPC6B, MYBL1, GDF15, EXOC8, NGF, HAUS3, NFKBIE, RAB39B, TUBE1, LOC389765, NOC3L, RPA2, PIGA,
DONSON, TWNK, PPCDC, ACD, SARS1, KLF6, TMEM268, ZNF436, BRD2, IFRD1, HERC2P9, RFC3, ZNF684, ZWINT, MASTL, SLC29A1, DLX1, RNF146, RBBP8, SLC25A25, LINC00973, IL6, RAD51AP1, ZWILCH, MTF2,
MUTYH, RBM10, BDKRB1, ZNF280C, NOP56, FIGNL1, UHRF2, LRRC8E, LIF, C5orf34, MBD4, OSGIN1, SKA1, THAP9-AS1, E2F7, CENPH, LOC100287081, CASC3, STC2, SNHG8, CDC7, SPINK1, THAP10, EPHA2, AARS1,
U2AF1L4, ORC6, ASNS, CCNB1IP1, CCDC86, MT-CO1, USP1, TNFRSF12A, SERTAD1, NSUN5, GINS3, SNHG11, CDC6, IL32, ZNF45, RAD54L, VEGFA, RYBP, LOC100506718, CTH, FAM86B1, TRIB3, EPB41L4A-AS1, RNF114, IL7R,
R3HCC1L, MCM2, KLHL21, MEPCE, ZNF689, KLF4, CENPQ, POLE3, MSC, RPL22L1, RMI1, AMIGO2, JAG1, SLFN5, NFIL3, LOC401317, SKA3, SLC16A1-AS1, DUSP6, DUSP1, LETMD1, PDRG1, AIRIM, ZNF184, ZBTB24,
ZNF696, ATAD2, UAP1L1, DTL, POLR3C, TAF1A, SNHG12, ZNF697, NEIL3, IL12A, HSPA14, TNFAIP3, EIF5, RAD51, IRAK2, RND3, SRFBP1, CRYBB2, ZNF700, ERFE, POLD1, CEP72, NUPR1, EDN1, EGR1,
JUNB, MAK16, INHBE, C19orf48P, FAM24B, PCK2, CHAF1B, HAUS8, EXO1, SPATA2L, CCDC77, MTFR2, BLM, CAMTA2, TRIM68, INHBA, TXNL4B, NUAK2, OSER1, GARS1, LOC100287401, NFXL1, NAT9, ZNF571, ZNF649,
GEM, PHGDH, EFNA1, CCDC138, PMAIP1, BRCA2, TEX30, CDCA5, ORC1, DDX20, TIPIN, GADD45B, ZNF670, RUSC1, SIAH2, ZNF222, DDX60L, GADD45A, NXT1, SNAI2, NAXD, ENKD1, TUFT1, LUC7L, CDC45,
SERTAD2, TRAIP, MYC, TIPARP, POC5, CSRNP1, PPIF, HES4, CENPM, DSN1, ZC3H8, CXCL3, IER3, MND1, AMMECR1L, ZNF57, FANCI, MOCOS, UBE2T, PISD, NOP2, LRRC2, RP9, PINX1, PLD6,
E2F8, USP37, SLC19A2, DDIAS, ZNF232, RAD54B, IRF9

Down-regulated or lower (243):
TPK1 MED11 HEATR5A SCN9A NIPSNAP2 FRMPD4 AKR1C2 LOC100510649 FAM85A RAB26 PBX1 NPEPPS ADGRL4 PKIB SELENOP DISC1 MAGEH1 NR2F1 FAM228B SPAG4 WWOX KRT19 OXTR GPC6 LINC00115
CHCHD6 JAZF1 COLEC12 HYPK TBC1D5 ITGAV CHMP2A PLK1 TYRP1 SULF1 CDCA3 HSD17B6 SMYD3 AKR1C3 CCNB1 DNAJB6 ITGA1 SUPT3H TMEFF2 ALG14 RBIS SLIT2 FDCSP MIR22HG RGS2
CUX1 H2BC5 LOC283357 LOC729970 SCD OTUD6B-AS1 NBEA CYP4X1 SAMD12 HSPA1B SUGCT LRCH2 EID2B BCKDHB KIAA0232 KNSTRN MTPN LOC100509558 ASPM CRIM1 LIMCH1 LOC100509635 SLC39A11 ZNF804A MALAT1
TTC7B OPN3 ARL15 SPA17 LOC100506828 HSD17B11 LOC100507448 UMAD1 DLGAP5 SUMF1 ADK NALF1 TENM2 KCNN2 SETBP1 C2orf76 LOC100132891 OLFML1 STC1 COX7B2 TSPAN13 H2AC6 SGMS1 EFNA4 PEX39
LOC100505498 ARLN EOGT PLSCR4 LOC100507328 PET100 TNFSF10 DANCR AKR1B10 SEMA5A ILF3-DT EIF3J-DT RAB4A SPTLC3 IK LOC100288985 H1-2 ANKRD37 GNG11 ROBO1 CSN3 LOC100506082 CTSO TMEM117 MYL12B
C2CD2 MBNL1-AS1 FHOD3 ARL6IP5 MEIS2 GOLGA6L5P PCAT6 COL5A1 CCNA1 CLEC2B ATP6V0E1 DHRSX PTGER2 PIAS1 LINC01085 FAT4 PTPRM LINC01139 ANXA3 KLHL4 LOC100506748 LOC100510175 EDIL3 SLC17A5 TM2D1
GBE1 MSMO1 DEPDC1B BLOC1S4 GALNT7 HMGCS1 CDH13 PSD3 PLXDC2 BMP4 DIAPH2 SPHAR SPANXA1 SCFD2 INSIG1 PTPRG FZD2 TBC1D8 LINC01094 ARB2A TM4SF18 ZFHX4-AS1 SDF2L1 KBTBD7 SNHG3
AGAP1 H2BC9 TMEM170B CCBE1 TIPE1 SNORA66 TSPAN8 FAM8A1 NRXN3 MAGEB2 ZBED10P GMDS TMEM45A SNHG19 ZBED5-AS1 CDH6 KIF14 LNP1 KIF20A CTTNBP2 H2BC12L RABGAP1L EXT1 ELOVL6 RNASE4
PSRC1 MAGI2 CFTR PTTG1 MIR21 FMO3 PTTG3P LOC100506941 CCDC80 SLC39A10 VASN SPOCK1 ROR1 LOC100287628 CPA3 AURKA HMCN1 WNT5A MROH2A UBE2E2 H3C10 ACTR3C IMMP2L COMMD1 WWP1
LOC100134445 PARD6B BCAS3 SAMTOR ASS1 SLC12A2 CCDC102B MIR210HG GPX8 HSD17B2 XXYLT1 MSRA NUBPL LXN RBMS3 EEIG2 MAPKAP1 CAP2

Set: Carboplatin DB00958 human GSE13525 sample 3089
Study: GSE13525
